# CPC014 PC3 6H-trichostatin a-10.0

Organism: Homo sapiens
Source: Enrichr library LINCS L1000 Chem Pert
Set type: genes differentially expressed after treatment with a drug or compound
Resource: https://clue.io/

Up-regulated or higher (203):
AAK1, ABCC6, ABCC8, ABR, ABRAXAS2, ACADL, ACKR4, ACLY, ADCK2, ADD3, AGRN, AHCYL2, AKAP8L, AKR1C2, AKR1C3, ALDH9A1, ALDOA, ALG8, AMOT, ANAPC5, ANGPTL2, ANKRA2, AP1S1, AP1S2, AP3S2,
APAF1, APBB2, APMAP, APOE, ARHGAP28, ARHGEF18, ARID1A, ASS1, ATP6V1G1, ATXN2L, BABAM2, BBIP1, BCL7C, BFSP2, BIN3, BMP15, BMP3, BNIP3, C11orf71, C1QA, C1QB, CA12, CA4, CA5BP1, CACNA1D,
CALCRL, CALD1, CAPRIN1, CCDC144A, CCDC59, CCKBR, CCNA1, CCND1, CCND2, CCR1, CD163, CD1B, CD3E, CD93, CDC14B, CDKN2A, CEP68, CHMP4A, CHRDL1, CLCN7, CLEC1B, CLU, COCH, COL1A1, COL4A3,
COPS7B, COPS8, COX7C, CPA2, CPNE6, CREG1, CRISP1, DCLK1, DHRS12, DHX38, DICER1, DKFZP434A062, DNAH3, DNMT3L, DR1, DTX2, DYNC1LI2, DYRK2, EDA, EDEM3, ELK1, ELSPBP1, ENPP1, ENSA, EPS8L1,
EXOG, FBXL12, FBXL14, FBXO24, FERMT2, FOXC2, FUT1, FXYD5, GADD45A, GAPDH, GINS3, GNAI3, GORASP2, GRK6, GYS1, HDAC6, HEG1, HIC2, HLA-DRA, HSP90B1, IFI44L, IGFBP1, IGHM, IL22RA1, ISOC1,
ITGA2, ITGB3, ITPR1, JMJD7, KAT7, KAZN, KCNJ13, KCNQ1, KHDRBS3, KIF17, KIF18B, KIR3DX1, KLHL35, LAMA3, LAMP1, LEPR, LHFPL6, LIMCH1, LOC220594, LOX, LRPAP1, MARF1, MIA2, MRM1, MRPL24,
MTERF3, NAXD, NEU2, NEUROG3, NOTCH1, NPHS1, NPM1, NPM3, NPRL3, NPTN, NPTX1, NPY, NR2E3, NR2F6, NR4A2, NRF1, NRG1, NRXN3, OGFRL1, PAGR1, PLS1, PNLIPRP2, PRCP, PROS1, PRY,
PSIP1, PTK2B, PTMA, PTPRC, PVALB, PVR, RARB, REX1BD, RGS9, SOS2, SPAG1, SSBP2, ST3GAL6, STUM, TAF7L, TCP11L1, TEX10, THAP12, TMEM164, TMEM230, TMEM97, UBE2C, VCAM1, VWA7, WASHC3,
XK, ZNF329, ZNF586

Down-regulated or lower (100):
- ARHGEF40 (Rho guanine nucleotide exchange factor 40)
- NIPSNAP1 (nipsnap homolog 1)
- CYP1A1 (cytochrome P450 family 1 subfamily A member 1)
- C2CD2 (C2 calcium dependent domain containing 2)
- ACTR2 (actin related protein 2)
- PREPL (prolyl endopeptidase like)
- TOMM70 (translocase of outer mitochondrial membrane 70)
- CGGBP1 (CGG triplet repeat binding protein 1)
- LYRM1 (LYR motif containing 1)
- AP1M2 (adaptor related protein complex 1 subunit mu 2)
- C10orf88 (chromosome 10 open reading frame 88)
- NUSAP1 (nucleolar and spindle associated protein 1)
- ASMT (acetylserotonin O-methyltransferase)
- GRAMD1B (GRAM domain containing 1B)
- DMAC2L (distal membrane arm assembly component 2 like)
- ARHGAP44 (Rho GTPase activating protein 44)
- GAPDH (glyceraldehyde-3-phosphate dehydrogenase)
- NOSIP (nitric oxide synthase interacting protein)
- FKBP4 (FKBP prolyl isomerase 4)
- DKK3 (dickkopf Wnt signaling pathway inhibitor 3)
- BMP6 (bone morphogenetic protein 6)
- MPC2 (mitochondrial pyruvate carrier 2)
- ACTL6B (actin like 6B)
- ALX3 (ALX homeobox 3)
- CASP6 (caspase 6)
- CADM4 (cell adhesion molecule 4)
- ARHGAP32 (Rho GTPase activating protein 32)
- PRDX6 (peroxiredoxin 6)
- TIAM1 (TIAM Rac1 associated GEF 1)
- HEG1 (heart development protein with EGF like domains 1)
- HROB (homologous recombination factor with OB-fold)
- ELAVL1 (ELAV like RNA binding protein 1)
- CLDN7 (claudin 7)
- CDKN1C (cyclin dependent kinase inhibitor 1C)
- ENSA (endosulfine alpha)
- FOXG1 (forkhead box G1)
- MAPKAPK2 (MAPK activated protein kinase 2)
- EXOSC10 (exosome component 10)
- METRN (meteorin, glial cell differentiation regulator)
- CAMSAP2 (calmodulin regulated spectrin associated protein family member 2)
- CDKN1A (cyclin dependent kinase inhibitor 1A)
- ASMTL-AS1 (ASMTL antisense RNA 1)
- GBX1 (gastrulation brain homeobox 1)
- B3GALT1 (beta-1,3-galactosyltransferase 1)
- CAMK2B (calcium/calmodulin dependent protein kinase II beta)
- GORASP2 (golgi reassembly stacking protein 2)
- H3C8 (H3 clustered histone 8)
- TMEM267 (transmembrane protein 267)
- CENPM (centromere protein M)
- OXCT1 (3-oxoacid CoA-transferase 1)
- ALMS1 (ALMS1 centrosome and basal body associated protein)
- RUVBL1 (RuvB like AAA ATPase 1)
- ELF5 (E74 like ETS transcription factor 5)
- BHLHE40 (basic helix-loop-helix family member e40)
- PCLAF (PCNA clamp associated factor)
- CCNT2 (cyclin T2)
- ASGR1 (asialoglycoprotein receptor 1)
- VAV3 (vav guanine nucleotide exchange factor 3)
- JMJD6 (jumonji domain containing 6, arginine demethylase and lysine hydroxylase)
- GABRR2 (gamma-aminobutyric acid type A receptor subunit rho2)
- RPIA (ribose 5-phosphate isomerase A)
- GNPDA1 (glucosamine-6-phosphate deaminase 1)
- DPYSL3 (dihydropyrimidinase like 3)
- HFE (homeostatic iron regulator)
- MTDH (metadherin)
- AMACR (alpha-methylacyl-CoA racemase)
- DCAF6 (DDB1 and CUL4 associated factor 6)
- CROCC (ciliary rootlet coiled-coil, rootletin)
- AUH (AU RNA binding methylglutaconyl-CoA hydratase)
- FHL2 (four and a half LIM domains 2)
- NUP133 (nucleoporin 133)
- FERMT2 (FERM domain containing kindlin 2)
- EIF4A1 (eukaryotic translation initiation factor 4A1)
- C1orf56 (chromosome 1 open reading frame 56)
- S100A13 (S100 calcium binding protein A13)
- RFX5 (regulatory factor X5)
- AKR1C1 (aldo-keto reductase family 1 member C1)
- NUDT21 (nudix hydrolase 21)
- NTRK2 (neurotrophic receptor tyrosine kinase 2)
- PCM1 (pericentriolar material 1)
- DNAJC4 (DnaJ heat shock protein family (Hsp40) member C4)
- BAHCC1 (BAH domain and coiled-coil containing 1)
- PTPRK (protein tyrosine phosphatase receptor type K)
- TRPV6 (transient receptor potential cation channel subfamily V member 6)
- DDX3X (DEAD-box helicase 3 X-linked)
- CLEC4M (C-type lectin domain family 4 member M)
- GOSR2 (golgi SNAP receptor complex member 2)
- DDAH2 (DDAH family member 2, ADMA-independent)
- CAPZB (capping actin protein of muscle Z-line subunit beta)
- AASDHPPT (aminoadipate-semialdehyde dehydrogenase-phosphopantetheinyl transferase)
- SH3BP5 (SH3 domain binding protein 5)
- TMCO1 (transmembrane and coiled-coil domains 1)
- ARID4B (AT-rich interaction domain 4B)
- ALDH3B1 (aldehyde dehydrogenase 3 family member B1)
- EXOC3 (exocyst complex component 3)
- BMP4 (bone morphogenetic protein 4)
- NRAS (NRAS proto-oncogene, GTPase)
- ERAP1 (endoplasmic reticulum aminopeptidase 1)
- CASP3 (caspase 3)
- DCLK2 (doublecortin like kinase 2)
